Screen: Cell-essential genes from a targeted transcription factor screen in NOMO-1
Species: Homo sapiens
Database: BioGRID ORCS
Description: this is not a genome-wide screen; the authors screened a targeted kinase domain library in AML versus non-AML cells
Cells: NOMO-1 (Acute Myeloid Leukemia Cell Line)
Setup: Timecourse, 12 Doublings
Phenotype: cell proliferation
Library: Human Kinase Domain-Focused CRISPR Knockout Library (CRISPRn, knockout, Cas9)
Format: Pool, negative selection
Genes scored: 479
Analysis: Log2 Fold Change (L2FC)
Hit criterion: Score.1 (CRISPR Score (CS)) < -1.5
Study: Tarumoto Y (2018), PMID 29526696

Hits (38):
- CDK6 (cyclin dependent kinase 6): CRISPR Score (CS) -7.12
- CHEK1 (checkpoint kinase 1): CRISPR Score (CS) -5.01
- PLK1 (polo like kinase 1): CRISPR Score (CS) -4.26
- TRRAP (transformation/transcription domain associated protein): CRISPR Score (CS) -4.25
- PRP4K (pre-mRNA processing factor kinase PRP4K): CRISPR Score (CS) -4.02
- CDK7 (cyclin dependent kinase 7): CRISPR Score (CS) -3.94
- PKMYT1 (protein kinase, membrane associated tyrosine/threonine 1): CRISPR Score (CS) -3.74
- AURKA (aurora kinase A): CRISPR Score (CS) -3.73
- CDC7 (cell division cycle 7): CRISPR Score (CS) -3.73
- WNK1 (WNK lysine deficient protein kinase 1): CRISPR Score (CS) -3.41
- CDK13 (cyclin dependent kinase 13): CRISPR Score (CS) -3.32
- RIOK1 (RIO kinase 1): CRISPR Score (CS) -3.25
- AURKB (aurora kinase B): CRISPR Score (CS) -3.21
- CDK9 (cyclin dependent kinase 9): CRISPR Score (CS) -3.18
- CDK1 (cyclin dependent kinase 1): CRISPR Score (CS) -3.16
- STK11 (serine/threonine kinase 11): CRISPR Score (CS) -3.09
- SMG1 (SMG1 nonsense mediated mRNA decay associated PI3K related kinase): CRISPR Score (CS) -2.96
- MTOR (mechanistic target of rapamycin kinase): CRISPR Score (CS) -2.8
- RAF1 (Raf-1 proto-oncogene, serine/threonine kinase): CRISPR Score (CS) -2.62
- BUB1B (BUB1 mitotic checkpoint serine/threonine kinase B): CRISPR Score (CS) -2.54
- TTK (TTK protein kinase): CRISPR Score (CS) -2.46
- AK2 (adenylate kinase 2): CRISPR Score (CS) -2.45
- ATR (ATR checkpoint kinase): CRISPR Score (CS) -2.44
- CDK12 (cyclin dependent kinase 12): CRISPR Score (CS) -2.44
- NRBP1 (nuclear receptor binding protein 1): CRISPR Score (CS) -2.22
- PRKDC (protein kinase, DNA-activated, catalytic subunit): CRISPR Score (CS) -2.15
- VRK1 (VRK serine/threonine kinase 1): CRISPR Score (CS) -2.15
- RIOK2 (RIO kinase 2): CRISPR Score (CS) -2.12
- WEE1 (WEE1 G2 checkpoint kinase): CRISPR Score (CS) -2.01
- TRPM7 (transient receptor potential cation channel subfamily M member 7): CRISPR Score (CS) -1.88
- MARK2 (microtubule affinity regulating kinase 2): CRISPR Score (CS) -1.81
- CDK11B (cyclin dependent kinase 11B): CRISPR Score (CS) -1.78
- CSNK1A1 (casein kinase 1 alpha 1): CRISPR Score (CS) -1.77
- PLK4 (polo like kinase 4): CRISPR Score (CS) -1.75
- IGF1R (insulin like growth factor 1 receptor): CRISPR Score (CS) -1.74
- AKT2 (AKT serine/threonine kinase 2): CRISPR Score (CS) -1.7
- PIK3R4 (phosphoinositide-3-kinase regulatory subunit 4): CRISPR Score (CS) -1.63
- BUB1 (BUB1 mitotic checkpoint serine/threonine kinase): CRISPR Score (CS) -1.52
